Organism: Homo sapiens
Source: Enrichr library LINCS L1000 Chem Pert
Set type: genes differentially expressed after treatment with a drug or compound
Resource: https://clue.io/

Up-regulated or higher (36):
- ADAM10 (ADAM metallopeptidase domain 10)
- ALOX5AP (arachidonate 5-lipoxygenase activating protein)
- ATP6V1A (ATPase H+ transporting V1 subunit A)
- BCL6 (BCL6 transcription repressor)
- CA12 (carbonic anhydrase 12)
- CCL20 (C-C motif chemokine ligand 20)
- CDH11 (cadherin 11)
- CDKN1B (cyclin dependent kinase inhibitor 1B)
- CLEC2B (C-type lectin domain family 2 member B)
- COL1A2 (collagen type I alpha 2 chain)
- COL3A1 (collagen type III alpha 1 chain)
- CXCL10 (C-X-C motif chemokine ligand 10)
- CXCL14 (C-X-C motif chemokine ligand 14)
- DEPP1 (DEPP autophagy regulator 1)
- GJA1 (gap junction protein alpha 1)
- GLUL (glutamate-ammonia ligase)
- HPGD (15-hydroxyprostaglandin dehydrogenase)
- IFI16 (interferon gamma inducible protein 16)
- IFI27 (interferon alpha inducible protein 27)
- IFITM1 (interferon induced transmembrane protein 1)
- LY6D (lymphocyte antigen 6 family member D)
- MAFF (MAF bZIP transcription factor F)
- MMP7 (matrix metallopeptidase 7)
- NPRL2 (NPR2 like, GATOR1 complex subunit)
- PDE4B (phosphodiesterase 4B)
- PDGFRA (platelet derived growth factor receptor alpha)
- PDZK1IP1 (PDZK1 interacting protein 1)
- PIP (prolactin induced protein)
- RGCC (regulator of cell cycle)
- RGS1 (regulator of G protein signaling 1)
- SAT1 (spermidine/spermine N1-acetyltransferase 1)
- SPP1 (secreted phosphoprotein 1)
- TMEM47 (transmembrane protein 47)
- TNFSF10 (TNF superfamily member 10)
- VAV3 (vav guanine nucleotide exchange factor 3)
- WNT5A (Wnt family member 5A)

Down-regulated or lower (27):
ASAP2 CD44 CDC25A COL14A1 DHRS2 DNAJB1 EPCAM FOS GATA2 GNAS GPRC5A HHEX ID1 ID2 MAT2A OLFM4 PCP4 PHLDA2 PLA2G2A PMM2 PTGIS S100A10 SERPINB5 SLC25A13 SPOCK1
VAMP8 ZHX2

Set: LJP005 BT20 3H-YM-201636-10
